# LJP008 MCF7 24H-UNC0638-10

Organism: Homo sapiens
Source: Enrichr library LINCS L1000 Chem Pert
Set type: genes differentially expressed after treatment with a drug or compound
Resource: https://clue.io/

Up-regulated or higher (68):
- ACAT2 (acetyl-CoA acetyltransferase 2)
- ALDOC (aldolase, fructose-bisphosphate C)
- ANXA3 (annexin A3)
- AQP3 (aquaporin 3 (Gill blood group))
- ATP1B1 (ATPase Na+/K+ transporting subunit beta 1)
- BASP1 (brain abundant membrane attached signal protein 1)
- BNIP3L (BCL2 interacting protein 3 like)
- CD55 (CD55 molecule (Cromer blood group))
- CETN2 (centrin 2)
- CLIC3 (CLIC family member 3)
- CTSL (cathepsin L)
- CXCL10 (C-X-C motif chemokine ligand 10)
- CYP51A1 (cytochrome P450 family 51 subfamily A member 1)
- DDIT4 (DNA damage inducible transcript 4)
- DHCR24 (24-dehydrocholesterol reductase)
- DHCR7 (7-dehydrocholesterol reductase)
- DUSP1 (dual specificity phosphatase 1)
- DUSP4 (dual specificity phosphatase 4)
- DUSP6 (dual specificity phosphatase 6)
- EIF5A (eukaryotic translation initiation factor 5A)
- FADS1 (fatty acid desaturase 1)
- FADS2 (fatty acid desaturase 2)
- FDPS (farnesyl diphosphate synthase)
- FLRT3 (fibronectin leucine rich transmembrane protein 3)
- FXYD3 (FXYD domain containing ion transport regulator 3)
- GCH1 (GTP cyclohydrolase 1)
- H2AC25 (H2A clustered histone 25)
- H2BC21 (H2B clustered histone 21)
- HMGCR (3-hydroxy-3-methylglutaryl-CoA reductase)
- HMGCS1 (3-hydroxy-3-methylglutaryl-CoA synthase 1)
- IDI1 (isopentenyl-diphosphate delta isomerase 1)
- IDS (iduronate 2-sulfatase)
- IFI6 (interferon alpha inducible protein 6)
- IFIT1 (interferon induced protein with tetratricopeptide repeats 1)
- INSIG1 (insulin induced gene 1)
- ISG15 (ISG15 ubiquitin like modifier)
- LDLR (low density lipoprotein receptor)
- MARCKS (myristoylated alanine rich protein kinase C substrate)
- MBNL2 (muscleblind like splicing regulator 2)
- ME1 (malic enzyme 1)
- MSMO1 (methylsterol monooxygenase 1)
- MX1 (MX dynamin like GTPase 1)
- NEBL (nebulette)
- NEU1 (neuraminidase 1)
- NPTX2 (neuronal pentraxin 2)
- NR4A2 (nuclear receptor subfamily 4 group A member 2)
- NSDHL (NAD(P) dependent 3-beta-hydroxysteroid dehydrogenase NSDHL)
- PAPSS2 (3'-phosphoadenosine 5'-phosphosulfate synthase 2)
- PCK2 (phosphoenolpyruvate carboxykinase 2, mitochondrial)
- PDZK1IP1 (PDZK1 interacting protein 1)
- PHLDA2 (pleckstrin homology like domain family A member 2)
- PHYH (phytanoyl-CoA 2-hydroxylase)
- PLIN2 (perilipin 2)
- PLK2 (polo like kinase 2)
- QPRT (quinolinate phosphoribosyltransferase)
- SCD (stearoyl-CoA desaturase)
- SERPINB9 (serpin family B member 9)
- SGK1 (serum/glucocorticoid regulated kinase 1)
- SLC1A1 (solute carrier family 1 member 1)
- SLC2A6 (solute carrier family 2 member 6)
- SOX11 (SRY-box transcription factor 11)
- SQLE (squalene epoxidase)
- ST6GALNAC2 (ST6 N-acetylgalactosaminide alpha-2,6-sialyltransferase 2)
- STAT1 (signal transducer and activator of transcription 1)
- TBC1D8 (TBC1 domain family member 8)
- UCHL1 (ubiquitin C-terminal hydrolase L1)
- WIPI1 (WD repeat domain, phosphoinositide interacting 1)
- ZMYM2 (zinc finger MYM-type containing 2)

Down-regulated or lower (40):
- ABCA8 (ATP binding cassette subfamily A member 8)
- COL15A1 (collagen type XV alpha 1 chain)
- SERPINF1 (serpin family F member 1)
- CXCL1 (C-X-C motif chemokine ligand 1)
- PTN (pleiotrophin)
- ZBTB16 (zinc finger and BTB domain containing 16)
- FHL2 (four and a half LIM domains 2)
- A2M (alpha-2-macroglobulin)
- LPAR1 (lysophosphatidic acid receptor 1)
- FRZB (frizzled related protein)
- DLC1 (DLC1 Rho GTPase activating protein)
- PRKD3 (protein kinase D3)
- IGFBP5 (insulin like growth factor binding protein 5)
- TNC (tenascin C)
- EFEMP1 (EGF-like fibulin extracellular matrix protein 1)
- PLTP (phospholipid transfer protein)
- RCAN1 (regulator of calcineurin 1)
- GPM6B (glycoprotein M6B)
- GRWD1 (glutamate rich WD repeat containing 1)
- FABP5 (fatty acid binding protein 5)
- MGP (matrix Gla protein)
- PDGFRA (platelet derived growth factor receptor alpha)
- DPT (dermatopontin)
- RYBP (RING1 and YY1 binding protein)
- DIXDC1 (DIX domain containing 1)
- ENPP2 (ectonucleotide pyrophosphatase/phosphodiesterase 2)
- CLEC3B (C-type lectin domain family 3 member B)
- CCNE2 (cyclin E2)
- SLC39A14 (solute carrier family 39 member 14)
- CD44 (CD44 molecule (IN blood group))
- CD74 (CD74 molecule)
- TSPAN7 (tetraspanin 7)
- TCERG1 (transcription elongation regulator 1)
- SELENOW (selenoprotein W)
- SFRP4 (secreted frizzled related protein 4)
- CSRP2 (cysteine and glycine rich protein 2)
- CCDC86 (coiled-coil domain containing 86)
- ABL1 (ABL proto-oncogene 1, non-receptor tyrosine kinase)
- HSPA1A (heat shock protein family A (Hsp70) member 1A)
- ADH1B (alcohol dehydrogenase 1B (class I), beta polypeptide)
